Gene set: Imiquimod (hydrochloride)_Hs 766T
Species: Homo sapiens
Database: Harmonizome dataset Tahoe Therapeutics Tahoe 100M Perturbation Atlas
Description: Imiquimod (hydrochloride) perturbation in Hs 766T cell line (Tahoe Therapeutics)
Set type: drug perturbation
Association: gene-drug perturbation associations by differential expression of gene following drug perturbation
Measurement: gene expression by RNA-seq

Increased expression (100):
- FLNB (filamin B)
- TRIO (trio Rho guanine nucleotide exchange factor)
- MYH9 (myosin heavy chain 9)
- PLEC (plectin)
- FLNA (filamin A)
- SMAD3 (SMAD family member 3)
- MYOF (myoferlin)
- DHFR (dihydrofolate reductase)
- RPL3 (ribosomal protein L3)
- NCOR2 (nuclear receptor corepressor 2)
- ANKRD33B (ankyrin repeat domain 33B)
- CEMIP (cell migration inducing hyaluronidase 1)
- ITCH (itchy E3 ubiquitin protein ligase)
- NRIP1 (nuclear receptor interacting protein 1)
- ADAMTS16 (ADAM metallopeptidase with thrombospondin type 1 motif 16)
- AHNAK (AHNAK nucleoprotein)
- HIVEP2 (HIVEP zinc finger 2)
- MSN (moesin)
- NAV2 (neuron navigator 2)
- GPRC5A (G protein-coupled receptor class C group 5 member A)
- VCL (vinculin)
- NFATC2 (nuclear factor of activated T cells 2)
- MBNL2 (muscleblind like splicing regulator 2)
- SLC5A3 (solute carrier family 5 member 3)
- MEF2A (myocyte enhancer factor 2A)
- MEGF6 (multiple EGF like domains 6)
- PICALM (phosphatidylinositol binding clathrin assembly protein)
- ST3GAL6 (ST3 beta-galactoside alpha-2,3-sialyltransferase 6)
- TNIP1 (TNFAIP3 interacting protein 1)
- EEF2 (eukaryotic translation elongation factor 2)
- ZMIZ1 (zinc finger MIZ-type containing 1)
- SLC6A6 (solute carrier family 6 member 6)
- KRT6A (keratin 6A)
- LAMA5 (laminin subunit alpha 5)
- ARRDC3 (arrestin domain containing 3)
- LAMC1 (laminin subunit gamma 1)
- ABTB2 (ankyrin repeat and BTB domain containing 2)
- CTNND1 (catenin delta 1)
- KIF16B (kinesin family member 16B)
- MCL1 (MCL1 apoptosis regulator, BCL2 family member)
- KIAA1217 (KIAA1217)
- NCOA3 (nuclear receptor coactivator 3)
- HUWE1 (HECT, UBA and WWE domain containing E3 ubiquitin protein ligase 1)
- KLF7 (KLF transcription factor 7)
- UBAP2L (ubiquitin associated protein 2 like)
- RAI14 (retinoic acid induced 14)
- TGM2 (transglutaminase 2)
- LOXL2 (lysyl oxidase like 2)
- ANO6 (anoctamin 6)
- EPHA2 (EPH receptor A2)
- ESYT2 (extended synaptotagmin 2)
- RBM39 (RNA binding motif protein 39)
- CEP250 (centrosomal protein 250)
- COG6 (component of oligomeric golgi complex 6)
- SEPTIN9 (septin 9)
- CAPRIN2 (caprin family member 2)
- LMO7 (LIM domain 7)
- SDHA (succinate dehydrogenase complex flavoprotein subunit A)
- KDM3A (lysine demethylase 3A)
- SLC2A1 (solute carrier family 2 member 1)
- KDM6A (lysine demethylase 6A)
- PDLIM5 (PDZ and LIM domain 5)
- SUCO (SUN domain containing ossification factor)
- RASA3 (RAS p21 protein activator 3)
- BLCAP (BLCAP apoptosis inducing factor)
- ARHGEF10 (Rho guanine nucleotide exchange factor 10)
- NUMA1 (nuclear mitotic apparatus protein 1)
- ZFC3H1 (zinc finger C3H1-type containing)
- PMM2 (phosphomannomutase 2)
- INPP5A (inositol polyphosphate-5-phosphatase A)
- SMG1 (SMG1 nonsense mediated mRNA decay associated PI3K related kinase)
- SPTAN1 (spectrin alpha, non-erythrocytic 1)
- COPA (coat protein complex I subunit alpha)
- PPP1R15A (protein phosphatase 1 regulatory subunit 15A)
- OGT (O-linked N-acetylglucosamine (GlcNAc) transferase)
- FHIP1A (FHF complex subunit HOOK interacting protein 1A)
- SLTM (SAFB like transcription modulator)
- RERE (arginine-glutamic acid dipeptide repeats)
- SHB (SH2 domain containing adaptor protein B)
- CLIC4 (CLIC family member 4)
- TPM3 (tropomyosin 3)
- SCD (stearoyl-CoA desaturase)
- EHBP1L1 (EH domain binding protein 1 like 1)
- EZR (ezrin)
- DSCAM (DS cell adhesion molecule)
- FBXO42 (F-box protein 42)
- GNAI3 (G protein subunit alpha i3)
- ETS1 (ETS proto-oncogene 1, transcription factor)
- ACTN1 (actinin alpha 1)
- FAM114A1 (family with sequence similarity 114 member A1)
- RNF19B (ring finger protein 19B)
- PRELID2 (PRELI domain containing 2)
- ARCN1 (archain 1 coat protein complex I subunit delta)
- INTS6 (integrator complex subunit 6)
- HSPA8 (heat shock protein family A (Hsp70) member 8)
- SERINC1 (serine incorporator 1)
- SULF1 (sulfatase 1)
- OSBPL2 (oxysterol binding protein like 2)
- SLCO4A1 (solute carrier organic anion transporter family member 4A1)
- RBFOX2 (RNA binding fox-1 homolog 2)

Decreased expression (100):
- TIMP3 (TIMP metallopeptidase inhibitor 3)
- CD55 (CD55 molecule (Cromer blood group))
- GAPDH (glyceraldehyde-3-phosphate dehydrogenase)
- B2M (beta-2-microglobulin)
- TPT1 (tumor protein, translationally-controlled 1)
- MT2A (metallothionein 2A)
- TMSB10 (thymosin beta 10)
- RPS6 (ribosomal protein S6)
- RPS21 (ribosomal protein S21)
- PTMA (prothymosin alpha)
- RPS8 (ribosomal protein S8)
- S100A10 (S100 calcium binding protein A10)
- RPLP1 (ribosomal protein lateral stalk subunit P1)
- RPLP2 (ribosomal protein lateral stalk subunit P2)
- HLA-B (major histocompatibility complex, class I, B)
- IFITM3 (interferon induced transmembrane protein 3)
- CLU (clusterin)
- RPS19 (ribosomal protein S19)
- IFITM1 (interferon induced transmembrane protein 1)
- TMSB4X (thymosin beta 4 X-linked)
- RPS13 (ribosomal protein S13)
- YWHAB (tyrosine 3-monooxygenase/tryptophan 5-monooxygenase activation protein beta)
- RPL11 (ribosomal protein L11)
- RPL35A (ribosomal protein L35a)
- RPL12 (ribosomal protein L12)
- RPS24 (ribosomal protein S24)
- GNAS (GNAS complex locus)
- S100A6 (S100 calcium binding protein A6)
- ENO1 (enolase 1)
- FTL (ferritin light chain)
- RPS12 (ribosomal protein S12)
- IL1RAPL1 (interleukin 1 receptor accessory protein like 1)
- RPL34 (ribosomal protein L34)
- RPS3 (ribosomal protein S3)
- RPS25 (ribosomal protein S25)
- POTEF (POTE ankyrin domain family member F)
- RPL37 (ribosomal protein L37)
- RPL37A (ribosomal protein L37a)
- S100A9 (S100 calcium binding protein A9)
- LDHA (lactate dehydrogenase A)
- DPYD (dihydropyrimidine dehydrogenase)
- RPLP0 (ribosomal protein lateral stalk subunit P0)
- RPS14 (ribosomal protein S14)
- IFIT2 (interferon induced protein with tetratricopeptide repeats 2)
- HSP90AA1 (heat shock protein 90 alpha family class A member 1)
- PDE4D (phosphodiesterase 4D)
- RPL31 (ribosomal protein L31)
- CAV1 (caveolin 1)
- S100A2 (S100 calcium binding protein A2)
- IFI6 (interferon alpha inducible protein 6)
- RPL9 (ribosomal protein L9)
- RPL26 (ribosomal protein L26)
- RPL19 (ribosomal protein L19)
- S100A11 (S100 calcium binding protein A11)
- RPL23 (ribosomal protein L23)
- PPDPF (pancreatic progenitor cell differentiation and proliferation factor)
- MARCKS (myristoylated alanine rich protein kinase C substrate)
- RPL35 (ribosomal protein L35)
- PSMA7 (proteasome 20S subunit alpha 7)
- IFI27 (interferon alpha inducible protein 27)
- RPL32 (ribosomal protein L32)
- SH3BGRL3 (SH3 domain binding glutamate rich protein like 3)
- RPL36 (ribosomal protein L36)
- SAMD9 (sterile alpha motif domain containing 9)
- RPS23 (ribosomal protein S23)
- RPS27A (ribosomal protein S27a)
- ZC3HAV1 (zinc finger CCCH-type containing, antiviral 1)
- MT1X (metallothionein 1X)
- RPL27A (ribosomal protein L27a)
- PGK1 (phosphoglycerate kinase 1)
- NUCKS1 (nuclear casein kinase and cyclin dependent kinase substrate 1)
- ZMYND8 (zinc finger MYND-type containing 8)
- RPS27 (ribosomal protein S27)
- ATP1B1 (ATPase Na+/K+ transporting subunit beta 1)
- IFIT3 (interferon induced protein with tetratricopeptide repeats 3)
- RPL17-C18orf32 (RPL17-C18orf32 readthrough)
- ISG15 (ISG15 ubiquitin like modifier)
- RPL8 (ribosomal protein L8)
- RPS29 (ribosomal protein S29)
- RPL30 (ribosomal protein L30)
- MDK (midkine)
- IFI16 (interferon gamma inducible protein 16)
- COX4I1 (cytochrome c oxidase subunit 4I1)
- UQCRB (ubiquinol-cytochrome c reductase binding protein)
- ATP5F1E (ATP synthase F1 subunit epsilon)
- RPS17 (ribosomal protein S17)
- IGFBP4 (insulin like growth factor binding protein 4)
- RPL5 (ribosomal protein L5)
- ERC2 (ELKS/RAB6-interacting/CAST family member 2)
- RPS11 (ribosomal protein S11)
- HSP90B1 (heat shock protein 90 beta family member 1)
- PFN1 (profilin 1)
- PRRC2C (proline rich coiled-coil 2C)
- VDAC1 (voltage dependent anion channel 1)
- RPL7A (ribosomal protein L7a)
- ACTG1 (actin gamma 1)
- RPL36A (ribosomal protein L36a)
- STC1 (stanniocalcin 1)
- RPL28 (ribosomal protein L28)
- RPS16 (ribosomal protein S16)
